Organism: Homo sapiens
Source: Enrichr library LINCS L1000 Chem Pert
Set type: genes differentially expressed after treatment with a drug or compound
Resource: https://clue.io/

Up-regulated or higher (37):
- ADH5 (alcohol dehydrogenase 5 (class III), chi polypeptide)
- PRCP (prolylcarboxypeptidase)
- IGHM (immunoglobulin heavy constant mu)
- PLS1 (plastin 1)
- EPS15 (epidermal growth factor receptor pathway substrate 15)
- BCAP29 (B cell receptor associated protein 29)
- DPM2 (dolichyl-phosphate mannosyltransferase subunit 2, regulatory)
- ZNF586 (zinc finger protein 586)
- CCDC59 (coiled-coil domain containing 59)
- BTBD2 (BTB domain containing 2)
- ERG28 (ergosterol biosynthesis 28 homolog)
- CCDC144A (coiled-coil domain containing 144A)
- CYTH1 (cytohesin 1)
- HLTF (helicase like transcription factor)
- ARFIP1 (ARF interacting protein 1)
- LAP3 (leucine aminopeptidase 3)
- BATF (basic leucine zipper ATF-like transcription factor)
- REEP4 (receptor accessory protein 4)
- DDB2 (damage specific DNA binding protein 2)
- ARHGAP33 (Rho GTPase activating protein 33)
- SMYD3 (SET and MYND domain containing 3)
- CHD9 (chromodomain helicase DNA binding protein 9)
- ACO2 (aconitase 2)
- CIZ1 (CDKN1A interacting zinc finger protein 1)
- HLF (HLF transcription factor, PAR bZIP family member)
- SLC5A6 (solute carrier family 5 member 6)
- LGI1 (leucine rich glioma inactivated 1)
- TRIM13 (tripartite motif containing 13)
- HBB (hemoglobin subunit beta)
- BUB1 (BUB1 mitotic checkpoint serine/threonine kinase)
- NPHP4 (nephrocystin 4)
- AURKA (aurora kinase A)
- C11orf71 (chromosome 11 open reading frame 71)
- GLP2R (glucagon like peptide 2 receptor)
- CLDN18 (claudin 18)
- ARID5B (AT-rich interaction domain 5B)
- GRWD1 (glutamate rich WD repeat containing 1)

Down-regulated or lower (21):
DKK3, FUBP1, MFNG, NOS3, CASP1, PROS1, GTF2E2, LMX1B, SH3BP5, CARMIL1, GATA1, DPT, SYK, CTRB2, ITGA2B, GOLPH3, XBP1, AQP1, IMPG1, API5, HOMER2

Gene set: CPC006 A549 6H-lenalidomide-177.6
